# Myd88 Deletion mouse GSE6376 sample 2943

Organism: Mus musculus
Source: Enrichr library Gene Perturbations from GEO
Set type: genes differentially expressed after knockdown, knockout, mutation or overexpression of the named gene
Resource: http://www.ncbi.nlm.nih.gov/geo/

Up-regulated or higher (318):
Thap2, Sell, Plac8, 9930017N22Rik, Ms4a3, Gm13238, A630081D01Rik, Nbeal1, 8030497I03Rik, Csrnp1, Dnajb4, Ccrl2, Ptger3, Cbr2, AA409261, Med31, B230214O09Rik, Gm7334, Mcoln3, Vat1, Klra3, Xist, Dot1l, Bhlhe40, Tagap1,
Ngp, AU041474, Ccl6, Ctsk, Pde4d, Tnfaip3, Rrs1, Tgm2, Calu, Ammecr1l, Osm, Ifrd1, Ap4e1, Lcn2, Laptm4b, Carnmt1, Gen1, Gpr176, Cd200, Klk1b11, D11Ertd717e, Ptgir, Clec4e, Nfkbiz, A130064L14RIK,
Icam1, Kpna4, GM3601, Socs3, Sfxn1, Ier3, Adamts1, Noct, A130012E19Rik, Nfil3, Chil3, Junb, Cd1d1, Pde4b, Mmp13, Hmox1, Fbxo30, Gpnmb, St7, Fabp4, C030046G05, AL023008, Stx11, Swt1, Skil,
Cxcl2, Tm7sf2, Tnfaip2, Tasl2, Ptger2, Tmem154, Mindy2, Nfkbie, Rcan1, Traf1, Fabp5, Pfas, Relb, Ccdc88a, Npl, B930093H17Rik, Cd300lf, Gadd45b, Cep192, Neat1, Rai14, Fam20c, Ptgs2, Bambi, D10Ertd709e,
5830443J22Rik, B830007D08Rik, Fam72a, Serpinb1a, Rel, Mns1, Nfkbid, Ppic, Ppp4r2, Nupr1, Prtn3, Hspa1b, 6720422M22Rik, Dph6, 9030425L15Rik, Cd28, Csf1, Ptger4, D230019N24Rik, Camp, Acod1, 5830469G19Rik, 9130221J17Rik, Gprc5b, Spic,
Scd1, Bcl3, Egr2, Mcfd2, Cd5l, Pakap, 9330112F22Rik, Snord47, F5, Armcx2, Rsbn1, Hivep2, C130057M05Rik, 130004C03, Mpo, Amz1, Ccdc25, C77805, Tfec, 5330406M23Rik, Ifitm1, AW555355, Elane, Tent5c, 9530029O12Rik,
Abtb2, S100a8, Leng1, Plcxd2, Pvr, Zswim8, Tlr2, AA407881, P2ry10b, Stx3, Ddit4, Sowahc, Klhl12, 9030425P06Rik, Tec, Optn, Gm2590, 4633401B06Rik, Ly6c1, Zbtb18, Exoc3l4, 4833441D16Rik, Trim13, Mt1, Nup37,
Nr4a1, Slc30a1, B230213L16Rik, Irak2, Gstm2, Dubr, Bcor, Hbegf, Clec4n, Gm20274, Gpr68, Olr1, F13a1, Zbtb39, P4ha2, Irf1, Rrp12, Cpeb1, Hspa1a, Coq10b, Slc2a1, Naip6, Lrrc27, Hspa4l, Cd274,
Hmgcs1, Malt1, Il1a, Prr5l, Nhsl3, Rdh13, Nckap1, Il1b, C79242, Spaca9, Chchd10, Ankrd28, Zc3h12c, Prkab2, Alas1, Homer1, Zbtb11, Dnajb2, 9030607L20Rik, Cd24a, Hpse, Bnip3, 9530006C21Rik, Ccl3, Eno2,
Agmo, Egr1, Mt2, Thbs1, Tnfsf9, Fabp7, Rnf125, Gem, 5930433N17Rik, Cd86, Ccl2, Ccl4, Lgalsl, 5830411K21RIK, Ccnk, 9930031P18Rik, Tnf, Cdc42ep2, AI120166, BB070754, Dusp2, Id1, Sqle, LOC552902, Cxcl3,
Slc6a8, Gbp8, Stra6l, Il1rn, Slc7a11, Rab20, AA386476, Maff, Mmp8, Cd69, 2010109K09Rik, Gpr35, Pex11a, Mcoln2, A430102J17Rik, Snx7, Gpr84, Scly, Cd83, D3Ertd740e, BC046401, Ripk2, Slc38a6, Lrp11, LOC100505027,
Htr2b, Spsb4, E430024C06RIK, Cdc42ep4, Bcl2a1a, Lonrf1, Ctsg, Cxcl10, Cxcl1, Nab2, F7, Rffl, 4930595D18Rik, Gch1, Adgre5, Abce1, Vwf, Phlda1, Fas, Nfkbia, 9630019E01Rik, Gclc, Psmd1, Baz1a, Cox6a2,
Id3, Ccl7, Egln3, Pla2g7, Papss2, Birc3, Dyrk2, Mir1931, C80258, S100a9, Plpp3, Gdf15, Prdm1, Hivep1, Pdpn, C78339, C130068B02Rik, Egr3

Down-regulated or lower (282):
2610005L07Rik, 2900026A02Rik, 2900097C17RIK, 6820431F20Rik, 8430436C05RIK, 9530053H05Rik, 9930012K11Rik, A130040M12Rik, A430081F14RIK, Abtb3, Adap2, Adck5, AI503301, Aif1, Ap2a2, Apobec1, Arhgap18, Arhgap25, Arhgef2, Arl4c, Arl6ip5, Arpc4, Arrb2, Atp6v0a1, Atp8b4,
B3gnt8, Bckdha, Bltp2, C1qa, C5ar1, Cadm1, Camk1d, Camsap3, Capn1, Cass4, Ccn2, Cd52, Cd59a, Cd72, Cd74, Cd99, Cdk14, Cdk20, Cenpb, Cfh, Chic2, Cirbp, Ckb, Clec4b1, Cmbl,
Cmpk2, Cnr2, Col4a2, Col4a5, Coro1a, Cpe, Cpeb2, Cst3, Ctla2a, Ctnnd2, Cx3cr1, Cxcl16, Cysltr1, Cytip, Cyth4, D17H6S56E-5, D1Ertd564e, D330040H18Rik, D930050J11, Dab2, Dck, Dcstamp, Ddx3y, Ddx60, Dennd2c,
Dgkd, Dhx58, Dner, Dtx3l, Dusp6, E2f8, Eid1, Eif2s3y, Eif4g1, Elf2, Eml2, Emp2, Endod1, Ercc6l, Etv5, Exoc6b, Fcgr1, Fcgrt, Fcna, Fcrl2, Fcrl1, Fgd2, Fgf13, Fgl2, Fhod3,
Fli1, Folr2, Gab3, Galnt12, Gbp2, Gcnt1, Ggact, Gm11545, Gm11772, Gm2223, Gm2a, Gm3579, Gmfg, Gna12, Gng2, Gpr34, Gvin1, H2-T11-ps, H2-T24, H3c4, Herc6, Hgsnat, Hmga2-ps1, Hmgb1l, Hmgn3,
Hpgd, Ifi209, Ifi27l2a, Ifi35, Ifi44, Ifi47, Ifih1, Ifit1, Ifit1bl1, Ifit2, Ifit3, Ifitm3, Igtp, Iigp1, Il10, Il3ra, Il6ra, Inppl1, Ints6l, Irf2bp2, Irf7, Irf9, Irgm1, Irgm2, Isg15,
Isg20, Itga8, Itgam, Itgax, Kcnab2, Kcnk12, Kctd12b, L1cam, Laptm4a, Lfng, Lgals3bp, Lifr, Lmnb1, LOC100504120, LOC640746, Lpcat2, Lsp1, Lst1, Ly6a, Lyl1, Maf, Mafb, Man1b1, Marchf1, Max,
Mmp9, Ms4a4c, Ms4a6b, Mx1, NAT6, Natd1, Neurl3, Nfam1, Nid2, Npm3-ps1, Nptx1, Oas1a, Oas2, Oas3, Oasl1, Oasl2, Ogfr, Olfm1, Osgin1, Otub1, P2ry12, P2ry6, Pam, Parp12, Pcdh7,
Pcp4l1, Pde1b, Pdia4, Pdlim5, Pfn1, Phf11d, Phlda3, Plau, Pld4, Pltp, Ppp1r13b, Prcc, Prkacb, Cap1, Ptchd1, Ptk2b, Ptpro, Rab11fip5, Rab5c, Rasal3, Rassf2, Rbm45, Rigi, Rnase6, Rnd3,
Rnf169, Rraga, Rsad2, Rtp4, Sack1f, Samd9l, Sdc4, Selenom, Selenow, Serinc3, Serpinb6b, Sesn2, Sh2b3, Sh2d1b1, Sirpa, Slc38a12, Slc6a6, Slco2b1, Slfn5, Slfn8, Smagp, Smpdl3b, Sncaip, Sp100, Sp3,
Sppl2a, Spr, St6gal1, Sult1a1, Tapbp, Tbc1d14, Tcp11l2, Tgfbi, Tgfbr1, Tgfbr2, Tgtp1, Themis2, Tle1, Tlr8, Tmem176a, Tmem176b, Tnfaip8l2, Tnfrsf11a, Tnfsf14, Trim12c, Trim21, Trim30a, Tspyl1, Uba7, Ube2e2,
Ube2l6, Uchl1, Usp18, Xaf1, Xylt2, Zbp1, Zfa-ps

Study: GSE6376
